Set: Ixazomib citrate_NCI-H661
Species: Homo sapiens
Database: Harmonizome dataset Tahoe Therapeutics Tahoe 100M Perturbation Atlas
Description: Ixazomib citrate perturbation in NCI-H661 cell line (Tahoe Therapeutics)
Set type: drug perturbation
Association: gene-drug perturbation associations by differential expression of gene following drug perturbation
Measurement: gene expression by RNA-seq

Increased expression (100):
HSP90AB1, HSP90AA1, HSPA1A, HSPD1, DNAJB1, HSPA8, PPP3CA, DST, HSPA1B, HNRNPA2B1, NPM1, HNRNPDL, MYH9, HSPA5, H1-0, CFL2, H1-4, UBC, NSUN6, HSPA4, PTPN11, PPP1R15A, RABGGTB, EIF3A, DNAJC5,
RSL1D1, USP53, HSPH1, KTN1, APLP2, MYL6, H1-2, MYH10, PLK2, BHLHE40, NUMB, TCP1, ZFP36L1, SUPT5H, VPS35, CHORDC1, NOC3L, PPM1G, EEF1A1, CAPRIN1, YWHAG, ATP5F1A, SUPT6H, ARL6IP1, EAPP,
RPL7, RPL14, TMED9, BRD2, SPTBN1, XRCC6, SLC25A5, HNRNPH3, POLR2B, ZFP36, EIF3E, HYOU1, FYTTD1, H1-5, ZDHHC20, BDP1, HNRNPUL2, ATG12, CORO1C, SLC19A1, RBM4, NASP, XPO1, MTREX, DYNC1H1,
BNIP3, HDLBP, MAP4K4, GHITM, CGAS, GNL3L, SRRM2, TMF1, FKBP5, RNGTT, AP2B1, UBE4B, GNL3, SSRP1, KIAA1958, ILF3, SLK, UACA, NARS1, PDIA6, SLC38A1, INPP4B, CWC25, ZNF507, UGGT1

Decreased expression (100):
COL5A2 ITGAV CTNNA2 COL11A1 PEG10 ERBB4 VIM TMSB10 HDAC9 CADM2 ZFAND3 IMMP2L HS3ST5 NUCKS1 PARD3B PCLO GNB1 TOP2A RPLP1 TSC22D2 RPS16 TENM3 SYT1 PGAP1 PCDH9
MAP4 PFN1 ANKRD33B USP34 SMYD3 CDH10 PRRC2C SRP54 BACH2 YWHAZ FNDC3B PDGFC GPC3 BMPR2 GAPDH RPL35A MEIS2 FBXO11 NTM RALGAPA1 RBMS3 ADGRL2 CDH6 FNDC3A ROBO1
ZNF292 KPNB1 SIPA1L3 HCN1 CSMD3 SEMA3A RAD21 POTEF ITGB1 ACTG1 PPP1R12A ANXA2 NRG1 PARD3 METAP2 CKAP2 STRN3 PRTG FAM171B PDE4D CDH19 PRR16 ZEB2 CENPF MKLN1
ZNF217 RAD51B URI1 GNAS TBL1XR1 SMG1 NCOR1 SPAG9 POLR2A NAP1L1 PDIA3 DSCAM ADGRL3 TNRC6B SMCHD1 TRPS1 TMTC2 MB21D2 UBE2D3 LRRN3 PHIP BSG FOXO1 TAS2R14 TRIO
